# Liver RNA M18 Module (Lightgreen) PMID26900923

Organism: Homo sapiens
Source: Enrichr library HDSigDB Human 2021
Set type: gene signatures collected for Huntington's disease research
Resource: https://www.hdinhd.org/

Genes (106):
ACAP1, ACSS1, ARHGEF18, ARL5C, ATP2A3, B3GNT5, BLK, BTLA, CACNA1I, CARD11, CCL5, CCR2, CCR7, CD19, CD2, CD226, CD247, CD27, CD37, CD3D, CD3E, CD5, CD6, CD79A, CD79B,
CDC25B, CHST3, CLEC2D, CR2, CTSW, CXCR3, CXCR5, CYFIP2, DEF6, FASLG, FCER2, FCHO1, FCMR, FCRL1, FCRL2, FCRLA, GIMAP5, GPR132, GPR171, GPR174, GPR18, GRAP2, HLA-DMB, HLA-DOA, HLA-DOB,
HLA-DRB1, HLA-DRB3, HLA-DRB4, HLA-DRB5, ICOSLG, IKZF3, IL21R, IL9R, ITK, KBTBD11, KCNAB2, KLRB1, LAT, LAX1, LCK, LSP1, LTB, MICAL1, MS4A1, MS4A4A, MS4A4E, NAPSA, P2RY10, PAX5, POU2AF1,
PRR33, PSTPIP1, PTPN18, PTPN7, PTPRCAP, RASAL3, RGS14, RHOF, S100A4, S1PR4, SATB1, SCML4, SELL, SEMA4D, SEPTIN1, SIDT1, SIGLEC10, SIGLEC11, SIGLEC16, SKAP1, SNN, SPIB, SPN, TBC1D10C, THY1,
TNFRSF13C, TRAF1, TRAF3IP3, TREML2, TSPAN32, ZNF831

Study: PMID:26900923
